Gene set: Versatility Ascorbate Peroxidase-Aided Lamina GSE159482 1
Species: Homo sapiens
Database: Enrichr library RNAseq Automatic GEO Signatures Human
Study: GSE159482
Set type: genes differentially expressed between conditions of a GEO RNA-seq study

Up-regulated or higher (250):
GPR179, SOD2, ELAPOR1, BLOC1S6, SLC10A1, MUC6, SMG1P1, HERC2P5, MYLK3, ZNF154, GPR171, RP11-124L9.2, CHRNG, GUSBP2, ABHD12B, ANKRD36, MFSD2B, SLC7A14, ANKRD30BL, KRT8P29, CACNA1A, AP000347.2, ZNF793, ZACN, FSBP,
CFAP69, HERC2P8, KCNJ13, SULT1A4, MORC4, ERVW-1, FCRL2, RP11-15G8.1, RPS6KA5, HTN1, UBAP1L, TBC1D3B, ZRSR2P1, AC017081.1, SCARF1, C15orf40, NUTM2E, RP11-153M7.3, TAPBPL, KLRD1, HTN3, C4orf36, GPR82, TBC1D8B, FRK,
RP1-145M24.1, IL21R, MAP3K12, ZC3H12D, KPNA5, HHLA1, RLIMP1, BCL2L14, MARCHF1, GSG1, PAPOLB, RP11-382D8.5, FGF13, XAF1, HAMP, ESYT3, EEF1B2P3, GBP4, FAM241A, RP11-44D5.1, CFAP54, SERPINB9, MROH7, ATP9B, ANKRD36BP2,
INTU, AC009014.3, AC008565.1, TMEM212, E2F3P2, RP11-1070B7.1, TFPI, SLC6A4, NPIPB5, PTPRC, SULT1B1, PYCARD, TAS2R64P, SULT1A2, ADGRF1, SLC3A1, TMEM182, LILRB3, ENTPD8, MPV17L, CASP14, RP11-346I3.2, RP11-16E23.4, CCDC144A, REL,
MYO15B, ADAM20, ZNF891, MIPOL1, PALMD, CTD-2083E4.5, PEX5L, HSPA8P15, DIO1, NEDD4, CTRC, WTIP, OLA1P3, SPP2, SLC35E3, CD226, RP11-192H23.4, POM121L7P, BGLAP, ADAM32, KYNU, VIL1, LCTL, TRIM22, GP6,
WNT4, ZNF431, ACOT11, FCAR, CLN5, UNC13D, NAV3, LRRC74B, CNTN2, NAIP, ZNF519, KIAA1328, SLC18A1, XKR4, SHISA9, MSH5, ANKRD36B, MRNIP, GRAMD4P3, KCNB1, BP-2189O9.2, ZNF662, ZNF26, YBX2, POU5F2,
LDHAL6CP, PCDHA4, SEC31B, AC017081.3, KCNJ6, AC110926.4, NABP1, RNF222, INTS6, BMS1P1, ADAMTSL3, APOL4, RP11-1070B7.3, RP1-131F15.2, CSPG4P12, ZNF471, REXO1L1P, PCDH15, CFLAR, B3GALT2, ACRV1, TOGARAM2, KLHL33, HSD17B2, TMEM45A,
RP11-1023L17.2, UNC80, NSUN5P1, WDPCP, GOLGA8B, MAB21L3, MCTP2, HNRNPA1P54, RP11-288K12.1, STK31, RP4-569D19.5, PCDH12, ANKRD20A8P, RP11-809N15.3, RP11-823P9.3, DNM1P51, MIR9-1HG, CCR4, HLA-DQA1, CYSLTR1, FAM228B, RPL4P6, RFTN2, BLOC1S5-TXNDC5, ANKRD36C,
NOSTRIN, NFE2L3, SKINT1L, ZNF626, PFN1P2, CYP3A5, ASB3, KLB, CCDC144BP, GABRG3, ABCC9, TTLL3, REC8, PTGIR, CNR2, FSIP2, TTN, NPIPB4, LRRK1, ATXN3, NOPCHAP1, AC008072.1, PCSK7, LEAP2, ODF2L,
IL12RB2, ATP10B, PLA2G4B, AP000769.1, SLC19A4P, ADAM3A, WASH5P, MEGF11, VSTM5, ZNF493, B4GALNT2, PARP15, GOLGA8A, MOBP, TIGD1, METTL21A, TBC1D3I, CCDC17, CCDC122, KCNE4, ASTN2, RP11-631M6.2, SIGLEC11, ZNF101P2, RPAP2

Down-regulated or lower (250):
PYCR1, EDF1, MAPRE1, GOT2, SCRN1, FKBP4, PPIL1, H2AC13, CCT7, EIF3I, EIF4EBP1, HNRNPF, LDHA, ZFHX3, H3C1, GHITM, RPS15, PDLIM1, STRAP, RAB1B, GLUD1, PRDX2, CHMP4B, C1QBP, H2BC12L,
BANF1, RAN, HDGF, H3C7, GNB1, PPDPF, MSN, SF3B6, H2BC12, H2AC7, PRKAR1A, PRDX3, TAGLN2, H4C8, UBE2E3, ATP5F1B, CCT4, H1-2, GSTP1, PRPS1, TOMM22, H1-0, RAB7A, EIF4H, PHB1,
RPS2P5, NDUFS6, PRDX5, LSM12P1, NDUFB10, H2BC13, ALKBH5, CMAS, H2BC21, CPNE3, BZW1P2, ACTR2, MRFAP1, HSPB1, ELOB, RPS12, TXN, DHFRP1, RIMBP3C, TUBB4B, H1-10, XRCC6, SALL2, CITED2, ACTB,
ZNF703, RNF187, PGD, NDUFS5, UQCRH, ALYREF, PFN2, TUBA1C, ANP32B, PEBP1, PSMD10, PSMB7, H3C2, MTPN, H3C14, SDCBP, YWHAE, H3C10, ZNF358, SF3B5, ERH, RHOA, CCT6A, H2BC18, TCEAL8,
BTF3, SUMO3, CCT3, CBR1, C1orf198, PRDX6, RPL8, H2AC4, CCNI, H2AC8, H2AC11, H2AC6, ATP6V1A, H2BC5, TMSB10, GADD45GIP1, UBB, NEFL, STUM, FBL, H2AC20, H1-4, H2AC16, H4C4, H4C2,
PSMB3, PEF1, RP11-572P18.1, CCT8, RAD21, HNRNPH2, ARCN1, DCTPP1, H2AC19, CDR1, CAP1, EIF5A, H2AC18, TUBB2A, UBE2S, POLDIP2, ARF5, KRT18, VBP1, SMS, YWHAZ, KLF15, LSM4, YBX1, PSMB6,
H2BC11, RAB5C, RPS2P55, FTH1, TOMM6, MAZ, PCBP1, CNBP, NHP2, PGAM1, FKBP1A, CKS2, ATP5PB, H4C14, PRELID3B, TUBB4A, SET, SIAE, NRSN1, LMNB2, PFN1, PSMB5, H1-3, HNRNPK, GPX4,
H3P6, STOML2, SF3A1, ACTG1, APEX1, H4C3, H2BC4, TEX101, MDH2, EEF1A2, SLC25A23, MRPL12, CCT5, RP11-673C5.1, SLC25A5, KARS1, GPX1, GLO1, FTL, H2BC26, GARS1, VIM, RPL6, RP11-343C2.11, RPS27A,
RP11-577H5.5, RPL11, LDHB, CFL1, SNRPC, H2AX, CLIC1, H2BC17, MARCKSL1, H3C15, NME2, COPZ1, PFDN2, DDAH1, VDAC1, MARCKS, YWHAQ, RP11-1415C14.3, SRP14, CTC-432M15.3, FKBP8, H2AC17, H4C11, RP11-777B9.5, PRDX1,
SNX3, CALM3, SOD1, RPL7, H2AC12, S100A10, HINT1, G3BP2, H3C13, H4C5, UQCR10, SSRP1, S100A11, CSDE1, RAD23B, HSD17B10, PSMC3, CDV3, H2AZ1, RPL35, HSP90AB1, PA2G4, RHOB, MMADHC, HSPD1
